# CPC006 HCC515 6H-BRD-K26664453-10.0

Organism: Homo sapiens
Source: Enrichr library LINCS L1000 Chem Pert
Set type: genes differentially expressed after treatment with a drug or compound
Resource: https://clue.io/

Up-regulated or higher (45):
- ALG8 (ALG8 alpha-1,3-glucosyltransferase)
- FTSJ1 (FtsJ RNA 2'-O-methyltransferase 1)
- BTF3P11 (basic transcription factor 3 pseudogene 11)
- ATXN10 (ataxin 10)
- ADAR (adenosine deaminase RNA specific)
- SPAG7 (sperm associated antigen 7)
- FBXL12 (F-box and leucine rich repeat protein 12)
- FDFT1 (farnesyl-diphosphate farnesyltransferase 1)
- BHLHE40 (basic helix-loop-helix family member e40)
- UBQLN2 (ubiquilin 2)
- KIF5C (kinesin family member 5C)
- PSMB10 (proteasome 20S subunit beta 10)
- CLN8 (CLN8 transmembrane ER and ERGIC protein)
- PRY (PTPN13 like Y-linked)
- TMEM230 (transmembrane protein 230)
- RAD51C (RAD51 paralog C)
- CAPN10 (calpain 10)
- ATP1B1 (ATPase Na+/K+ transporting subunit beta 1)
- KHDRBS3 (KH RNA binding domain containing, signal transduction associated 3)
- RAC2 (Rac family small GTPase 2)
- EI24 (EI24 autophagy associated transmembrane protein)
- CBFA2T2 (CBFA2/RUNX1 partner transcriptional co-repressor 2)
- ATP5F1D (ATP synthase F1 subunit delta)
- IL6ST (interleukin 6 cytokine family signal transducer)
- CCT8L2 (chaperonin containing TCP1 subunit 8 like 2)
- ENPP1 (ectonucleotide pyrophosphatase/phosphodiesterase 1)
- CEP83 (centrosomal protein 83)
- TFAP2A (transcription factor AP-2 alpha)
- PCLAF (PCNA clamp associated factor)
- ILK (integrin linked kinase)
- ST3GAL6 (ST3 beta-galactoside alpha-2,3-sialyltransferase 6)
- CDC14B (cell division cycle 14B)
- APMAP (adipocyte plasma membrane associated protein)
- NR2F6 (nuclear receptor subfamily 2 group F member 6)
- ITGB3 (integrin subunit beta 3)
- SHTN1 (shootin 1)
- ITGA7 (integrin subunit alpha 7)
- ATOSB (atos homolog B)
- PNLIPRP2 (pancreatic lipase related protein 2 (gene/pseudogene))
- PIGF (phosphatidylinositol glycan anchor biosynthesis class F)
- HLA-DRA (major histocompatibility complex, class II, DR alpha)
- CLBA1 (clathrin binding box of aftiphilin containing 1)
- PMPCA (peptidase, mitochondrial processing subunit alpha)
- NRG1 (neuregulin 1)
- ATXN2L (ataxin 2 like)

Down-regulated or lower (38):
- AAK1 (AP2 associated kinase 1)
- AASS (aminoadipate-semialdehyde synthase)
- AKR7A3 (aldo-keto reductase family 7 member A3)
- APOA1 (apolipoprotein A1)
- APPBP2 (amyloid beta precursor protein binding protein 2)
- ARFRP1 (ARF related protein 1)
- ASGR1 (asialoglycoprotein receptor 1)
- ATXN7L1 (ataxin 7 like 1)
- BLOC1S1 (biogenesis of lysosomal organelles complex 1 subunit 1)
- CCND3 (cyclin D3)
- CD86 (CD86 molecule)
- CMPK1 (cytidine/uridine monophosphate kinase 1)
- CPNE3 (copine 3)
- CRB1 (crumbs cell polarity complex component 1)
- DNTTIP2 (deoxynucleotidyltransferase terminal interacting protein 2)
- EED (embryonic ectoderm development)
- EIF4B (eukaryotic translation initiation factor 4B)
- EPS15 (epidermal growth factor receptor pathway substrate 15)
- GDI2 (GDP dissociation inhibitor 2)
- GOLGB1 (golgin B1)
- HESX1 (HESX homeobox 1)
- KCNJ12 (potassium inwardly rectifying channel subfamily J member 12)
- KIF14 (kinesin family member 14)
- KLHL27 (kelch like family member 27)
- L1CAM (L1 cell adhesion molecule)
- NR4A2 (nuclear receptor subfamily 4 group A member 2)
- OR7C1 (olfactory receptor family 7 subfamily C member 1)
- PMS2P5 (PMS1 homolog 2, mismatch repair system component pseudogene 5)
- PPP1R14B (protein phosphatase 1 regulatory inhibitor subunit 14B)
- PTMA (prothymosin alpha)
- SPICE1 (spindle and centriole associated protein 1)
- TRIB3 (tribbles pseudokinase 3)
- TUBB6 (tubulin beta 6 class V)
- ZNF783 (zinc finger protein 783)
- ZNF79 (zinc finger protein 79)
- ZNHIT2 (zinc finger HIT-type containing 2)
- ZNHIT3 (zinc finger HIT-type containing 3)
- ZNHIT6 (zinc finger HIT-type containing 6)
